# siRNA GSE31118 mcf7:14

Organism: Homo sapiens
Source: Enrichr library MCF7 Perturbations from GEO
Set type: genes differentially expressed in MCF7 cells after a perturbation
Resource: http://www.ncbi.nlm.nih.gov/geo/

Up-regulated or higher (364):
FLJ23867, KIAA0319, CDH26, ROPN1B, GAB2, PGR, PCDHGA1, SMOX, TMEM154, ZNF284, KIAA0825, SLC66A1LP, GPAT3, PELO, PLCH1, NXPE3, TM2D2, ISG20, CXCL12, HEY2, C1S, MSRB1, SDCBP2, SLC18B1, FKBP14,
PSMB5, MLKL, TFPI2, GPX3, CDC14A, CARD8, FRK, AP4B1, GPR87, ABHD4, FBXO16, PLAUR, SGK3, BLVRB, GLIS3, CROT, TUBA4A, LAMC2, QSOX1, TRPV3, ADAMTS9, STOX2, RBM11, GDF15, PCDHA6,
ANAPC1P1, ERCC8, HSPA4L, PSMD2, ATP10D, SLC26A2, NABP1, TBC1D19, RPS6KA6, CCDC126, EID3, GPR75, SHC4, NBPF4, MAN2B1, BRWD3, SLC38A6, ICAM1, S100P, BRINP2, ALS2, TTLL7, RNFT1, SLC7A5, ARRDC4,
TMEM164, TMEM161A, MARS1, ABCA12, PSMC6, FBXO30, MAPRE3, IFRD1, MOK, CYP4F11, ACTR6, PCYT1A, CCDC110, NIBAN1, SRXN1, DPH3, B4GALNT1, TEX9, CASP8, RNASEL, IL18, LURAP1L, TMEM144, LOC100289222, ARHGAP42,
NQO2, CDKN1A, CD109, HARS1, VPS37A, OSGIN1, KRT6C, CEP126, NPL, OPN1MW2, PSMD14, TSLIG1, PCDHGA3, ANKEF1, ZNF165, IL6R, PHF1, PEX3, HSPB8, FRRS1, DHDDS, ALKBH6, RTCA, PHTF1, UBR3,
ULBP1, DDX60L, MR1, STC1, STK17A, AIFM2, NIT2, PRSS23, CA2, GSTA4, ETFDH, GNPDA2, NPY1R, ZNF229, RRP12, NAP1L2, LMBRD2, ATP6V0D2, ASF1A, GLA, SEL1L3, C9orf72, SCARNA15, FMN1, PROS1,
LRRFIP2, BAIAP2L1, CA8, HTATIP2, SERPINB8, ERAP2, MORN2, PSMC4, KIF5A, SEC24D, RAI14, HYCC1, HFE, SLC7A11, FASTKD1, EFCAB10, ZNF222, ZSCAN30, SERPINI1, MMP1, JAZF1, TMT1B, DNAJC28, EGF, PSME4,
SULT1A2, RBM24, ATP2B4, ZFAND2A, PCDHB2, RDH11, CNKSR3, GADD45A, RAB2B, LPAR6, APOL2, PDZK1, RPS6KC1, SNORA40, CMKLR2, CFAP47, ANKMY2, UGT2B15, TFF1, FGB, MBL1P, MAP1B, UBASH3B, GBP3, TRBV28,
ITGA5, ASNS, BLOC1S2, ADGRF4, PCDHB4, BRF2, DNAJC18, PLA2G4F, NIM1K, ZSWIM6, UCHL1, GABARAPL1, EIF4H, SLC46A3, ATG4A, GLRX, HSPA13, FAS, KBTBD8, KPNA7, CHAC1, INTU, SYTL5, ABCB6, APOOL,
SLC16A4, SLC36A4, GPX2, THRB, STC2, BEX5, PSMD13, ETNK2, LAMA3, TXLNB, ETV5, DYNC1I1, PTPRH, DDIT3, STYK1, HSPA12A, TNFRSF10A, ME1, BBS12, MSMB, KIAA1217, PCDHGA2, MAPRE2, TMEM182, CYB5R1,
WARS1, CLPB, DDIT4, SLC10A7, JAK2, HSD17B12, ROM1, CASP4, MMP13, OSMR, GREB1, HMGN5, TAF13, PIR, MAMLD1, SGTB, SCPEP1, LMLN, GCNT2, SULT1A1, ANKRD42, MED31, CABYR, PITHD1, EGR3,
BSCL2, HELB, GCLM, ITIH2, TUBB4A, MLLT11, DRC9, SERPINA3, ARHGAP20, EPDR1, POP1, EAF2, CTSD, VIPAS39, CAPS2, BDH2, NMRAL2P, MTF1, CCNYL1, LAMC1, GPX8, DNAJC2, DNAAF11, P4HA2, TEX14,
CEP170, TTC1, MIR22HG, EDA2R, TXNRD1, ZNF483, CTH, HMOX1, ALKBH8, DPCD, ACOT13, PLTP, ZNF235, ARHGAP31, TMEM67, TLR6, NAV2, NMRK1, LOC100129118, TNFRSF10B, CCDC32, DENND2C, ZNRD2, LRRC49, POC5,
ADAMTS1, FRMD4B, TSKU, RPP21, ALOXE3, ALOX12P2, PRO0611, CAPN2, DEPTOR, NIPAL1, FTL, PARM1, ARHGAP36, MOCOS, CYB5D1, DCUN1D3, LCP1, ZNF10, TDO2, RERG, SLC10A5, PKIB, ZNF204P, OTULINL, CEP70,
VEGFD, SERPINB5, CEMIP, NIPAL3, SLC16A13, BBS5, SPINK1, SLC9A9, KIF1B, ABHD3, MAP3K13, ERO1B, SLC12A6, ALDH1L2

Down-regulated or lower (234):
AASS, ABLIM3, ACAA2, ACHE, ACKR3, ADGRG6, ALCAM, ALDH3B2, ALDH5A1, AMTN, ANKRD1, ANKRD34B, ANKS6, ANTXR1, APOBEC3B, ARSG, ATP6V0A4, ATP8A1, ATP8B2, BCAM, BCAS1, BCL6, BLNK, BMF, BMP7,
BPIFA4P, C5, CAB39L, CABLES1, CACNG4, CAMK1D, CAMK2N1, CATSPERZ, CAV1, CAV2, CCDC146, CCSER1, CD24, CD47, CDC50A, CDK14, CDK6, CDR1, CDYL2, CEACAM6, CITED2, CLDN1, CLEC2D, CLIP4, CLMN,
CMYA5, CRIP2, CRISPLD2, CSTA, CTNND2, CTSO, CYP4V2, DAB2, DKK1, DRAM1, EDIL3, EFEMP1, EFHD1, EGR1, ENC1, EPAS1, EPB41L4A, EPHA4, EPHA7, ERBB3, ERGIC1, ERP27, ERVMER34-1, FAM110B, FAM171B,
FAR2, FBP1, FERMT1, FUT9, GABBR2, GALNT12, GDPD3, GINS2, GPNMB, GPR137C, GRB14, GRHL3, GRM4, GUSB, GUSBP2, GXYLT2, HAPLN1, HCAR1, HCAR2, HCAR3, HILPDA, HJURP, HMCN1, HPS3, HSD17B11,
ID2, IFI6, IFIT1, IGFBP5, IKZF2, IL1R1, INHBB, IQSEC1, ITGB6, ITGB8, KCNJ3, KRT80, KYNU, L1CAM, LDLRAD4, LDOC1, LIN7A, LINC00472, LOC100128838, LOC100288447, LOC100289349, LOC284379, LPCAT1, LRRN1, LUZP2,
MAGED2, MAP2, MECOM, MEF2C, MINPP1, MME, MMP16, MSX2, MUC3A, NAALADL2, NANOG, NBEA, NCAM2, NECTIN3, NELL2, NFKBIA, NPC2, NPNT, NREP, NRP1, NT5E, NUAK1, NXPH1, OR2B6, PARD3B,
PBLD, PCDH10, PCSK6, PDE1A, PDLIM1, PGM5, PIGX, PLEKHS1, PMEPA1, PMP22, POGLUT3, PPP1R3C, PREX1, PRICKLE1, PRKG1, PTGER3, PTMS, PVALB, RAB27B, RGS6, RIN2, RIPOR3, RLN2, RNU4-1, RTL5,
RWDD2A, SALL4, SCIN, SCUBE2, SDC2, SGCG, SHANK2, SHISA2, SHISA9, SLC66A3, SLIT1, SLIT2, SMYD2, SNAI2, SORL1, SPATA20, SPDYE6, SPRY1, ST3GAL5, ST8SIA4, STON1, STON1-GTF2A1L, STOX1, SYCP2, SYT7,
TACC1, TACSTD2, TAGLN, TFPI, TGFB2, TGFB3, TLE1, TMEM47, TMOD2, TMSB15B, TNFRSF11B, TNS3, TPK1, TRERF1, TSPAN12, TSTD1, UGT1A6, UPK1A, UPK2, UPK3A, VEGFB, VGLL1, VIPR1, WEE1, YPEL1,
YPEL3, ZC3H6, ZDHHC7, ZFP2, ZFP36L2, ZIC3, ZNF117, ZNF704, ZNF84

Study: GSE31118
